CPC001 PC3 24H-pi 828-10.0
Homo sapiens, Enrichr library LINCS L1000 Chem Pert

Set type: genes differentially expressed after treatment with a drug or compound
Resource: https://clue.io/

Up-regulated or higher (98):
TM9SF1, ALG12, COL4A3, GRIK1, PPM1B, DYSF, WFDC8, PLPBP, ENDOU, ETV2, AGK, ESM1, TAF1A, CCT6A, RPAIN, ATP2B1, TAX1BP1, CHODL, SMARCA4, ABR, CAPN10, ATP6V0A1, GZMH, PRAMEF11, DNAH3,
HSPA1L, ACAN, ANXA2P2, CAMK2B, RTN3, AMDHD2, HFE, BCAT2, PRPH, ITPR1, COPS8, FDFT1, FUBP1, NRXN3, PRR14, HTR5A, PNP, ACSL1, PRG4, TBC1D1, THOC2, PTGES, CD4, POP4, TCP11L1,
EI24, HUNK, ATP1B1, CCDC85B, DMRT1, RAC2, ATP6V0E1, MLEC, DNMT3L, DST, CALD1, IGHM, SDHAF3, CSF2, CCNA2, CAPG, RADX, CTSL, C2CD2L, MRM2, ASAP2, ALDH1L1, DHX38, CCND2, KIR2DS2,
ICAM2, KLHL9, CLEC4A, RAD50, LINC03124, CALY, ACTG1, COPS7B, CAPN1, VAMP2, CRH, CTNNAL1, NVL, TRAPPC3, BTN2A1, BRD3OS, TAF6, APOF, APOE, TBC1D31, AOX1, NPAS2, CAPN9

Down-regulated or lower (96):
- FAM215A (family with sequence similarity 215 member A)
- ETNK1 (ethanolamine kinase 1)
- C6orf47 (chromosome 6 open reading frame 47)
- TIMM9 (translocase of inner mitochondrial membrane 9)
- CSH1 (chorionic somatomammotropin hormone 1)
- ATG4B (autophagy related 4B cysteine peptidase)
- UBE3B (ubiquitin protein ligase E3B)
- CFLAR (CASP8 and FADD like apoptosis regulator)
- ACTR5 (actin related protein 5)
- FANCC (FA complementation group C)
- REX1BD (required for excision 1-B domain containing)
- GYPA (glycophorin A (MNS blood group))
- DYRK1B (dual specificity tyrosine phosphorylation regulated kinase 1B)
- CRYAB (crystallin alpha B)
- MAIP1 (matrix AAA peptidase interacting protein 1)
- DSCC1 (DNA replication and sister chromatid cohesion 1)
- APC2 (APC regulator of Wnt signaling pathway 2)
- PTK2B (protein tyrosine kinase 2 beta)
- ALOX12B (arachidonate 12-lipoxygenase, 12R type)
- DNAI2 (dynein axonemal intermediate chain 2)
- CROCC (ciliary rootlet coiled-coil, rootletin)
- DOT1L (DOT1 like histone lysine methyltransferase)
- ABHD2 (abhydrolase domain containing 2, acylglycerol lipase)
- CD84 (CD84 molecule)
- GPD2 (glycerol-3-phosphate dehydrogenase 2)
- GGTLC2 (gamma-glutamyltransferase light chain 2)
- CDKL5 (cyclin dependent kinase like 5)
- HADHB (hydroxyacyl-CoA dehydrogenase trifunctional multienzyme complex subunit beta)
- STAT5B (signal transducer and activator of transcription 5B)
- GNPAT (glyceronephosphate O-acyltransferase)
- ANXA5 (annexin A5)
- PTPRC (protein tyrosine phosphatase receptor type C)
- EXOSC5 (exosome component 5)
- ALOX12 (arachidonate 12-lipoxygenase, 12S type)
- GPX7 (glutathione peroxidase 7)
- ARL1 (ARF like GTPase 1)
- LAGE3 (L antigen family member 3)
- APP (amyloid beta precursor protein)
- GBP1 (guanylate binding protein 1)
- C19orf53 (chromosome 19 open reading frame 53)
- NCK2 (NCK adaptor protein 2)
- GAP43 (growth associated protein 43)
- TMEM242 (transmembrane protein 242)
- AP1M2 (adaptor related protein complex 1 subunit mu 2)
- GUCY1A2 (guanylate cyclase 1 soluble subunit alpha 2)
- HLF (HLF transcription factor, PAR bZIP family member)
- CR2 (complement C3d receptor 2)
- TENT4A (terminal nucleotidyltransferase 4A)
- INTS15 (integrator complex subunit 15)
- DCUN1D4 (defective in cullin neddylation 1 domain containing 4)
- SNX6 (sorting nexin 6)
- HEBP1 (heme binding protein 1)
- FGFR3 (fibroblast growth factor receptor 3)
- RRS1 (regulator of ribosome synthesis 1)
- CD320 (CD320 molecule)
- CIAO3 (cytosolic iron-sulfur assembly component 3)
- CFHR2 (complement factor H related 2)
- CCL8 (C-C motif chemokine ligand 8)
- KXD1 (KxDL motif containing 1)
- STK25 (serine/threonine kinase 25)
- HMGCS1 (3-hydroxy-3-methylglutaryl-CoA synthase 1)
- CHAT (choline O-acetyltransferase)
- PGRMC1 (progesterone receptor membrane component 1)
- ZC2HC1C (zinc finger C2HC-type containing 1C)
- AKT1 (AKT serine/threonine kinase 1)
- HLTF (helicase like transcription factor)
- ASB4 (ankyrin repeat and SOCS box containing 4)
- DLK2 (delta like non-canonical Notch ligand 2)
- HRC (histidine rich calcium binding protein)
- CAPZA2 (capping actin protein of muscle Z-line subunit alpha 2)
- HMG20B (high mobility group 20B)
- BMP1 (bone morphogenetic protein 1)
- CREBBP (CREB binding lysine acetyltransferase)
- FOLH1 (folate hydrolase 1)
- EXOSC4 (exosome component 4)
- BZW1 (basic leucine zipper and W2 domains 1)
- ADCY1 (adenylate cyclase 1)
- TNIP1 (TNFAIP3 interacting protein 1)
- CDC7 (cell division cycle 7)
- CIAPIN1 (cytokine induced apoptosis inhibitor 1)
- DAXX (death domain associated protein)
- EPS8L2 (EPS8 signaling adaptor L2)
- GRN (granulin precursor)
- GAPDH (glyceraldehyde-3-phosphate dehydrogenase)
- AMZ2 (archaelysin family metallopeptidase 2)
- CLDN7 (claudin 7)
- GAA (alpha glucosidase)
- BTC (betacellulin)
- DDX18 (DEAD-box helicase 18)
- CYP1A1 (cytochrome P450 family 1 subfamily A member 1)
- EIF3H (eukaryotic translation initiation factor 3 subunit H)
- ESR1 (estrogen receptor 1)
- OGT (O-linked N-acetylglucosamine (GlcNAc) transferase)
- ESS2 (ess-2 spliceosome associated protein)
- RFC2 (replication factor C subunit 2)
- ADRA1A (adrenoceptor alpha 1A)
